Gene set: BRD-K04771555
Species: Homo sapiens
Database: Harmonizome dataset LINCS L1000 CMAP Chemical Perturbation Consensus Signatures
Set type: small molecule perturbation
Association: gene-small molecule associations by differential expression of gene following small molecule perturbation
Measurement: gene expression by L1000 assay

Increased expression (221):
FEZ1, ASCC3, PXN, GDF15, NID1, CSH1, GH1, ARHGEF11, WWTR1, DNAJC2, IARS1, MDFIC, SAMHD1, GNS, ANXA5, DDIT4, NEDD9, TARS1, SLC7A1, SH2B3, HKDC1, PRNP, MEX3C, HEY2, TFAP2C,
XPOT, PTPN11, TJP2, TJP1, TCHH, MCL1, UTRN, RAP1B, GFRA3, ZNF550, TIE1, RAB3D, TNFRSF12A, CCT2, HLA-B, COTL1, APLP2, CEBPB, SLC3A2, KANSL3, HYAL4, TNFRSF10B, PROSER1, CDH5, CRCT1,
ATXN2L, COL4A2, HECA, HIPK1, SRPRA, PEA15, CHRNE, DISC1, KCTD12, PSORS1C2, TGM3, CRYBA4, ZNF106, GSN, RAMP2, HIVEP1, IGF2R, RAB7A, PIK3C2A, GJC1, DSCAM, KLK13, KPNA4, ADPRH, EPPK1,
CBX2, PALMD, ALPL, ITPR3, TGM5, UFM1, SOX13, HLA-C, CTNNAL1, HLA-G, RDH8, ST8SIA5, UPP1, FOXO1, HOXC13, BHLHE40, STX11, CAPRIN1, CCT5, SPTBN5, SF3B4, NAA16, QKI, PRPF31, SLC9D1,
LSR, NFKB2, ATF6B, PELI1, MPDZ, ERBB3, SPTLC2, CDSN, LAMP1, EHD4, TCP11L1, MGLL, SPANXD, RHOA, DCBLD2, GNL2, KDR, MYO10, ROBO4, ABCF2, MIA, SEC14L1, MFNG, PTPRZ1, LY6G6C,
S1PR1, OSBPL10, YES1, WDR1, FSHB, CLDN16, CBL, ASAP1, TMED5, IL33R, CRYBG1, GTF2I, PABPC3, RGS17, TGM1, EGFR, SLC30A9, NSG1, PDGFA, DOCK4, FOLR1, SLC35F2, ATP2A2, PTPN14, CDK17,
DAG1, UCHL3, PCDHGA9, UBAP2L, SLC6A9, PSAT1, HIP1, DPYSL2, KLK14, MARK2, HTATIP2, DNAH3, CSHL1, EMP1, TSPAN14, CLIP1, CDX4, SERPINE1, SHC1, ITGA10, HIF1A, LHX3, ITGA7, MYC, TPR,
TGM2, ARPC1A, PITPNA, ZBTB7B, CASKIN2, FYN, MPZ, NR4A2, KLK11, KRT75, SOX2, RIPK2, IQGAP1, PTPRE, IL36RN, RNF4, YWHAH-AS1, HSPA5, GPR173, MYH6, PCDHB3, SNRK, PRDM1, DUSP6, NR2F2,
TLX1, TGFBI, CDK5R1, TXNRD1, NMRK2, OR2S2, ZNF516, EPAS1, CCDC33, SSX3, TNNC1, PFKFB1, STT3A, KLF3, SCARB1, WNK1, OR51E2, POMC, AOC2, LPP, GRAP

Decreased expression (237):
LHPP, PSRC1, ANKRD49, NIF3L1, COX11, FADD, SLC27A5, PIN4, VPS33B, LDLRAD4, NSMCE4A, OXSM, TCEAL1, UNC5C, COA3, TTI2, VDAC3, ASB8, SLC25A12, PEF1, TYW2, DDHD2, IFT46, FASTKD1, H2BC3,
MRPL40, ITGA8, CCNB1, ZNF248, GINS1, LINC00339, CLIC2, ABCB7, NPRL2, NEK2, RFC4, COQ9, WSB1, GRM3, TK1, NSL1, NDUFA9, CPNE1, KIF4A, FAABTP, IGSF6, ACAP1, TRIM52, GLOD4, ELP4,
CHN2, POLR2H, ITGB3BP, BCAS1, SCGB2A2, RFWD3, SLC44A1, ZC4H2, MAGI2, AURKA, SPOCK3, VAMP4, MSRB1, DYRK4, KCNAB1, ABHD10, C11orf71, TUBB4A, GRK3, DYNC2LI1, P4HA1, FAHD2A, DPM3, NARF, H1-0,
DRG1, CSRNP3, AIP, NFS1, TUBD1, CCDC121, NSG2, ZMYM1, DGLUCY, HTR2C, ACSF2, DNAJC9, DRD1, RAB33A, PTPRCAP, EIPR1, GCG, MPP1, CKS1B, METTL8, GSTM4, BTBD8, GMPR2, COA1, MRPL58,
CDADC1, THYN1, STX8, MTARC2, PNLIPRP2, VPS72, H1-3, NDUFAF7, DPY19L2P2, SLC35A1, RECQL4, PTTG1, BAHCC1, H1-4, ATRAID, POLD3, H2BC21, PFDN5, GREM1, GSDMB, SUCLG1, PPFIBP2, FRMPD4, CLASP2, RBM4B,
DHX35, CUL5, DCUN1D1, SLC25A17, RCAN2, GPATCH1, PARL, ABHD18, ASPM, HPF1, OXLD1, LPAR1, TMEM186, COL4A3, HSD17B11, POLR2C, ETV7, ZFP30, H2AX, DSCC1, PIGV, MXRA5, DDX1, SMG8, SCGB1D2,
SIRT4, S1PR4, KIAA0586, ANKRD46, CBX7, ZBED5, NDN, H4C1, MRPL48, CST7, OLFML1, FBXL15, ZNF484, ANKMY2, KDM8, CDKN2AIP, NFE2, PSMB3, SNRNP25, PRC1, SCO2, COX6B1, CDCA8, TERF2, WDR70,
ZNF273, HMGB3, TRMT2B, GPR6, HEMK1, CCL8, H1-2, SEMG2, BCKDHB, RGS4, ABI3BP, RFPL1S, CDC20, CCNB2, MOG, SURF1, CCDC15, ATP2A3, ZNF587, BORCS6, GEMIN6, RACGAP1, LYL1, TIMM50, IGBP1,
KIF15, QTGAL, RPH3A, PTPRO, PDHA1, STAU2, CCDC81, USP49, PDK2, TRMT61B, METTL17, NIPSNAP3B, GLT8D1, TBC1D12, BSPRY, DHRS7B, ARMCX5, ZBED8, ADAMDEC1, REX1BD, CDK5RAP1, CCDC88A, NR1H3, IFT70A, ECM2,
OLFM4, IFT22, TIMM8A, NAIP, TOP2A, IST1, ABHD14A, THRA, ING4, FN3KRP, APIP, TSPOAP1
